Organism: Homo sapiens
Source: Enrichr library SysMyo Muscle Gene Sets
Set type: genes differentially expressed in disease samples or models against controls
Resource: http://sys-myo.rhcloud.com/

Down-regulated or lower (156):
SMAD9, SLC38A4, PTPN12, GCNT1, MT2A, DIAPH2, REP15, MYF5, PTPN22, MAP3K13, SPTLC3, CPPED1, RPL31, ITGA10, MATCAP1, ARMC8, RASGRP3, ERGIC1, MT1JP, PTPRU, EIF6, TWIST1, TCHP, RFX8, NIBAN2,
PRPF4, TCAF2, SLC6A15, SF3B3, B3GNT5, NCEH1, PRXL2B, COTL1, ANKRD28, MECOM, PAICS, MBNL3, HK1, TMEM164, MIR155HG, NPTX2, HAS1, ARHGAP18, PUS7L, BCL2L1, TSC22D3, LOC100506377, MARCHF3, ENPP1, RGS17,
ULBP3, CCBE1, LPXN, FN3KRP, DDX41, AMD1, ATOH8, TFAM, SNX5, TTF2, HAS2, ID1, C1GALT1, MIR155, OLAH, RPL36A, ID3, ADAT2, TCP10L3, MAP3K5, PHKA1, DUSP10, CSKMT, ATP2B1, NOP58,
CPM, LDHA, SNORD54, RBPJ, CBFB, HMGA1, MGLL, AMPD3, LOC101060422, ETV4, ATP2B4, PRRT3-AS1, MTMR4, PCDH9, ADIRF, MT1E, SNORA33, SLC26A4, EPHA7, SLC5A6, PTGER2, PGF, EMP3, SUPT16H, MT1L,
FAM225A, ERCC2, SORCS3, SQOR, TMEFF2, EBPL, FPR1, ABTB3, DAW1, IPO7, GLIPR1, ARHGAP22, SERBP1, NETO2, NET1, MT1A, NEDD4, LOC399815, DIPK2A, MAPKAPK3, AATF, TOMM34, LRRC17, HPSE, STXBP5-AS1,
EBF3, CAVIN2, FKBP5, SRPX, GLUL, ST8SIA4, CAPN2, ACADSB, SEMA7A, KCNA1, DDX10, NAT10, MPP4, ZC3H12C, PITRM1, PLAUR, ENO1, PDK1, CENPW, SLC16A12, GFPT2, SLX4IP, PGK1, CDCP1, CAV1,
ELK3, MIOS, ITPR3, ADAMTSL1, STRIP2, PES1

Gene list: MGS264 Human FSHD prim myotube diff v undiff GSE26145
Study: GSE26145
